Gene list: Flutamide_SW 900
Species: Homo sapiens
Database: Harmonizome dataset Tahoe Therapeutics Tahoe 100M Perturbation Atlas
Description: Flutamide perturbation in SW 900 cell line (Tahoe Therapeutics)
Set type: drug perturbation
Association: gene-drug perturbation associations by differential expression of gene following drug perturbation
Measurement: gene expression by RNA-seq

Increased expression (100):
- PTGS2 (prostaglandin-endoperoxide synthase 2)
- FTH1 (ferritin heavy chain 1)
- CYP1B1 (cytochrome P450 family 1 subfamily B member 1)
- MT2A (metallothionein 2A)
- FTL (ferritin light chain)
- CXCL8 (C-X-C motif chemokine ligand 8)
- PHLDA1 (pleckstrin homology like domain family A member 1)
- VIM (vimentin)
- P4HB (prolyl 4-hydroxylase subunit beta)
- NDRG1 (N-myc downstream regulated 1)
- STC2 (stanniocalcin 2)
- TMSB10 (thymosin beta 10)
- FN1 (fibronectin 1)
- PLIN2 (perilipin 2)
- LOC102724023 (glutamine amidotransferase class 1 domain containing 3B)
- RACK1 (receptor for activated C kinase 1)
- RPS12 (ribosomal protein S12)
- EXT1 (exostosin glycosyltransferase 1)
- TPR (translocated promoter region, nuclear basket protein)
- ENO2 (enolase 2)
- RPL37A (ribosomal protein L37a)
- IFI27 (interferon alpha inducible protein 27)
- ZFP36L1 (ZFP36 like 1 zinc finger CCCH-type)
- RBPJ (recombination signal binding protein for immunoglobulin kappa J region)
- S100A6 (S100 calcium binding protein A6)
- ERO1A (endoplasmic reticulum oxidoreductase 1 alpha)
- HIPK2 (homeodomain interacting protein kinase 2)
- RPL35A (ribosomal protein L35a)
- ABCA1 (ATP binding cassette subfamily A member 1)
- TBC1D8 (TBC1 domain family member 8)
- HLA-B (major histocompatibility complex, class I, B)
- HMGA1 (high mobility group AT-hook 1)
- FLNA (filamin A)
- NPAS2 (neuronal PAS domain protein 2)
- GBE1 (1,4-alpha-glucan branching enzyme 1)
- HILPDA (hypoxia inducible lipid droplet associated)
- PFN1 (profilin 1)
- RPS27 (ribosomal protein S27)
- LGALS1 (galectin 1)
- LOX (lysyl oxidase)
- NTN4 (netrin 4)
- ARL6IP1 (ARL6 interacting reticulophagy regulator 1)
- KSR1 (kinase suppressor of ras 1)
- CDH11 (cadherin 11)
- PELO (pelota mRNA surveillance and ribosome rescue factor)
- NRP1 (neuropilin 1)
- KLF10 (KLF transcription factor 10)
- BIRC6 (baculoviral IAP repeat containing 6)
- NR3C1 (nuclear receptor subfamily 3 group C member 1)
- AKAP9 (A-kinase anchoring protein 9)
- GLUL (glutamate-ammonia ligase)
- ATP2B1 (ATPase plasma membrane Ca2+ transporting 1)
- TTC3 (tetratricopeptide repeat domain 3)
- BNIP3L (BCL2 interacting protein 3 like)
- SRRM2 (serine/arginine repetitive matrix 2)
- SLC7A2 (solute carrier family 7 member 2)
- MKI67 (marker of proliferation Ki-67)
- SEC23A (SEC23 homolog A, COPII component)
- RNF24 (ring finger protein 24)
- RPL23 (ribosomal protein L23)
- TFPI (tissue factor pathway inhibitor)
- SLC2A1 (solute carrier family 2 member 1)
- B2M (beta-2-microglobulin)
- EEF2 (eukaryotic translation elongation factor 2)
- PGK1 (phosphoglycerate kinase 1)
- IGFBP3 (insulin like growth factor binding protein 3)
- RAB7A (RAB7A, member RAS oncogene family)
- CYB5R3 (cytochrome b5 reductase 3)
- RPS19 (ribosomal protein S19)
- SEC31A (SEC31 homolog A, COPII component)
- HLA-A (major histocompatibility complex, class I, A)
- RPL18 (ribosomal protein L18)
- GNAS (GNAS complex locus)
- ARIH1 (ariadne RBR E3 ubiquitin protein ligase 1)
- COPA (coat protein complex I subunit alpha)
- LDHA (lactate dehydrogenase A)
- ITGA3 (integrin subunit alpha 3)
- GLIS3 (GLIS family zinc finger 3)
- SOX9 (SRY-box transcription factor 9)
- HMGA2 (high mobility group AT-hook 2)
- RABGEF1 (RAB guanine nucleotide exchange factor 1)
- SOS1 (SOS Ras/Rac guanine nucleotide exchange factor 1)
- TIMP1 (TIMP metallopeptidase inhibitor 1)
- RUNX2 (RUNX family transcription factor 2)
- NUP58 (nucleoporin 58)
- EGR1 (early growth response 1)
- BNIP3 (BCL2 interacting protein 3)
- SOX4 (SRY-box transcription factor 4)
- CD44 (CD44 molecule (IN blood group))
- NHS (NHS actin remodeling regulator)
- PLP2 (proteolipid protein 2)
- KDELR1 (KDEL endoplasmic reticulum protein retention receptor 1)
- CITED2 (Cbp/p300 interacting transactivator with ED-rich tail 2)
- BASP1 (brain abundant membrane attached signal protein 1)
- SLC38A2 (solute carrier family 38 member 2)
- MRPS6 (mitochondrial ribosomal protein S6)
- AHRR (aryl hydrocarbon receptor repressor)
- RNASEH2A (ribonuclease H2 subunit A)
- ITGA1 (integrin subunit alpha 1)
- PIM3 (Pim-3 proto-oncogene, serine/threonine kinase)

Decreased expression (100):
NAMPT, HSP90B1, HSPA5, CANX, ITGA2, TRIO, NPM1, PTK2, SMAD3, TXNIP, OGA, CALM2, AHNAK, GAPDH, RBM39, HNRNPA2B1, GCC2, POLR2A, FNBP1, AP3B1, RPL38, ASPH, UBR5, SLC5A3, PLEKHB2,
XPO1, KDM3A, JMJD1C, ASH1L, RPS21, APP, HNRNPU, PLEKHA5, RICTOR, PRRC2C, ELL2, PPP6R3, SQSTM1, NIPBL, UBC, NUCKS1, DENND5B, APLP2, ZMYND8, RLF, PARD3, RPS24, SDC4, TENT2, SOD2,
SMYD3, GPHN, S100A10, IL6ST, SRPK2, LCORL, RAB1A, BICD1, GALNT2, ASPM, MAP3K5, ZFAND3, EIF3A, HSP90AA1, TNIP1, RERE, UHMK1, BRAF, EPS8, CENPF, FUT8, SPIDR, ARID4B, TMEM165, MAP4K4,
LRMDA, TM4SF1, STAT1, SEPTIN10, HIVEP2, TFPI2, RPS6, NEK7, SVIL, HNRNPK, CTNNA1, SAMD4A, CAPN2, HIF1A, GPCPD1, PIP5K1A, MARK3, RPS23, CDC42BPA, RO60, APBB2, FNDC3B, UBE2H, MNAT1, SUCO
